# CPC006 EFO27 6H-curcumin-48.0

Organism: Homo sapiens
Source: Enrichr library LINCS L1000 Chem Pert
Set type: genes differentially expressed after treatment with a drug or compound
Resource: https://clue.io/

Up-regulated or higher (80):
ACOX1 ACTL7A ADAM20 ALDOC AP1M2 APBA1 APMAP ARIH1 ATP5MJ ATXN2L BIRC3 BLTP1 BMP10 C1orf35 CACNB2 CALU CAPN3 CCNC CD40 CDC14B CDC45 CEP97 CHML CHRNA3 CLDN15
CMAS COPS8 CPN2 CPSF7 CTH CYP51A1 DICER1 DMWD DPT EID1 ENPP1 EPOR EPS8 EPS8L2 ERAL1 FERMT2 FRMPD1 GJB3 HEATR1 HLA-DRA HMGCS1 IDS IGF2R IGFALS IGHM
ITGB3 KATNA1 KCND3 KIF22 KLK13 KRT12 LBR LOC100507009 LONP2 MAGI2 NOX4 NPBWR2 NR2F6 NR3C1 PAX8 PMP22 PMPCA PNLIPRP2 PTK2B RARB SLC14A2 ST3GAL6 SYNRG TBC1D1 TMEM230
UTP14A WASHC3 WFDC8 ZSCAN2 ZWILCH

Down-regulated or lower (90):
- RPN1 (ribophorin I)
- CHD7 (chromodomain helicase DNA binding protein 7)
- MTERF3 (mitochondrial transcription termination factor 3)
- VAPB (VAMP associated protein B and C)
- ACO2 (aconitase 2)
- ZNF83 (zinc finger protein 83)
- NOSIP (nitric oxide synthase interacting protein)
- CCDC47 (coiled-coil domain containing 47)
- ZZEF1 (zinc finger ZZ-type and EF-hand domain containing 1)
- CCN2 (cellular communication network factor 2)
- BHLHE40 (basic helix-loop-helix family member e40)
- CD63 (CD63 molecule)
- EHBP1 (EH domain binding protein 1)
- DPP3 (dipeptidyl peptidase 3)
- ATF6 (activating transcription factor 6)
- AGRP (agouti related neuropeptide)
- PFKL (phosphofructokinase, liver type)
- AAK1 (AP2 associated kinase 1)
- SPAG7 (sperm associated antigen 7)
- BABAM2 (BRISC and BRCA1 A complex member 2)
- GPAA1 (glycosylphosphatidylinositol anchor attachment 1)
- EGFR (epidermal growth factor receptor)
- CDK14 (cyclin dependent kinase 14)
- BCAT1 (branched chain amino acid transaminase 1)
- CASP3 (caspase 3)
- PAX8 (paired box 8)
- BNIP3L (BCL2 interacting protein 3 like)
- FBXW4P1 (F-box and WD repeat domain containing 4 pseudogene 1)
- ATXN7L1 (ataxin 7 like 1)
- CD6 (CD6 molecule)
- SORBS3 (sorbin and SH3 domain containing 3)
- SGF29 (SAGA complex associated factor 29)
- KIF14 (kinesin family member 14)
- CRYGC (crystallin gamma C)
- ATN1 (atrophin 1)
- DMAC2L (distal membrane arm assembly component 2 like)
- CDC25B (cell division cycle 25B)
- STX1A (syntaxin 1A)
- H2AC8 (H2A clustered histone 8)
- CTRL (chymotrypsin like)
- ABLIM1 (actin binding LIM protein 1)
- FKBP4 (FKBP prolyl isomerase 4)
- GJB1 (gap junction protein beta 1)
- DNTTIP2 (deoxynucleotidyltransferase terminal interacting protein 2)
- ZYX (zyxin)
- CPSF1 (cleavage and polyadenylation specific factor 1)
- H4C4 (H4 clustered histone 4)
- ELAVL1 (ELAV like RNA binding protein 1)
- ZSCAN12 (zinc finger and SCAN domain containing 12)
- CD55 (CD55 molecule (Cromer blood group))
- AICDA (activation induced cytidine deaminase)
- ZNF821 (zinc finger protein 821)
- CPSF6 (cleavage and polyadenylation specific factor 6)
- EED (embryonic ectoderm development)
- FLOT1 (flotillin 1)
- CEBPB (CCAAT enhancer binding protein beta)
- CREBBP (CREB binding lysine acetyltransferase)
- RFX5 (regulatory factor X5)
- PSMD2 (proteasome 26S subunit ubiquitin receptor, non-ATPase 2)
- PLAAT1 (phospholipase A and acyltransferase 1)
- AMDHD2 (amidohydrolase domain containing 2)
- CRHR1 (corticotropin releasing hormone receptor 1)
- CAPRIN1 (cell cycle associated protein 1)
- HCFC2 (host cell factor C2)
- JMJD6 (jumonji domain containing 6, arginine demethylase and lysine hydroxylase)
- CALCA (calcitonin related polypeptide alpha)
- ZNF93 (zinc finger protein 93)
- PLSCR3 (phospholipid scramblase 3)
- PPP1R17 (protein phosphatase 1 regulatory subunit 17)
- CACYBP (calcyclin binding protein)
- NNT (nicotinamide nucleotide transhydrogenase)
- ZNHIT2 (zinc finger HIT-type containing 2)
- ANK1 (ankyrin 1)
- HROB (homologous recombination factor with OB-fold)
- ANKRD10 (ankyrin repeat domain 10)
- DAXX (death domain associated protein)
- AP3S2 (adaptor related protein complex 3 subunit sigma 2)
- PTPRA (protein tyrosine phosphatase receptor type A)
- ZSCAN16 (zinc finger and SCAN domain containing 16)
- ANGPTL2 (angiopoietin like 2)
- ZNF783 (zinc finger protein 783)
- CAPNS1 (calpain small subunit 1)
- ZNF862 (zinc finger protein 862)
- CDHR1 (cadherin related family member 1)
- DAP (death associated protein)
- ABCC6 (ATP binding cassette subfamily C member 6)
- ABCF1 (ATP binding cassette subfamily F member 1)
- ZPBP (zona pellucida binding protein)
- DEPDC5 (DEP domain containing 5, GATOR1 subcomplex subunit)
- GABRA4 (gamma-aminobutyric acid type A receptor subunit alpha4)
